# CPC006 NCIH508 6H-2,4-dideoxy-dc-45-a2-0.63

Organism: Homo sapiens
Source: Enrichr library LINCS L1000 Chem Pert
Set type: genes differentially expressed after treatment with a drug or compound
Resource: https://clue.io/

Up-regulated or higher (59):
- P2RY2 (purinergic receptor P2Y2)
- DPYSL4 (dihydropyrimidinase like 4)
- NOL7 (nucleolar protein 7)
- PMPCB (peptidase, mitochondrial processing subunit beta)
- NFIB (nuclear factor I B)
- AZGP1P1 (AZGP1 pseudogene 1)
- DTNA (dystrobrevin alpha)
- ARHGAP33 (Rho GTPase activating protein 33)
- PIGF (phosphatidylinositol glycan anchor biosynthesis class F)
- FOXM1 (forkhead box M1)
- ITIH3 (inter-alpha-trypsin inhibitor heavy chain 3)
- FGA (fibrinogen alpha chain)
- IL16 (interleukin 16)
- APOA1 (apolipoprotein A1)
- PPP1CA (protein phosphatase 1 catalytic subunit alpha)
- P2RY14 (purinergic receptor P2Y14)
- PRMT2 (protein arginine methyltransferase 2)
- MMP1 (matrix metallopeptidase 1)
- TMEM144 (transmembrane protein 144)
- DEFB1 (defensin beta 1)
- AKTIP (AKT interacting protein)
- KDM4A (lysine demethylase 4A)
- CCDC92 (coiled-coil domain containing 92)
- COL4A3 (collagen type IV alpha 3 chain)
- BRAP (BRCA1 associated protein)
- CLU (clusterin)
- HAVCR1 (hepatitis A virus cellular receptor 1)
- SHTN1 (shootin 1)
- IDH3A (isocitrate dehydrogenase (NAD(+)) 3 catalytic subunit alpha)
- HBB (hemoglobin subunit beta)
- RASA1 (RAS p21 protein activator 1)
- ATP6V0A1 (ATPase H+ transporting V0 subunit a1)
- GNAI3 (G protein subunit alpha i3)
- ADCK2 (aarF domain containing kinase 2)
- ULK2 (unc-51 like autophagy activating kinase 2)
- ACSF2 (acyl-CoA synthetase family member 2)
- CPNE6 (copine 6)
- KNL1 (kinetochore scaffold 1)
- ZC3H7B (zinc finger CCCH-type containing 7B)
- ENSA (endosulfine alpha)
- ITGB2 (integrin subunit beta 2)
- PATJ (PATJ crumbs cell polarity complex component)
- CDKL3 (cyclin dependent kinase like 3)
- ASAP2 (ArfGAP with SH3 domain, ankyrin repeat and PH domain 2)
- IL17RB (interleukin 17 receptor B)
- IER3IP1 (immediate early response 3 interacting protein 1)
- IL22RA1 (interleukin 22 receptor subunit alpha 1)
- CEP68 (centrosomal protein 68)
- MIA2 (MIA SH3 domain ER export factor 2)
- SNAP25 (synaptosome associated protein 25)
- ZFAND5 (zinc finger AN1-type containing 5)
- MPP3 (MAGUK p55 scaffold protein 3)
- CD84 (CD84 molecule)
- WASHC3 (WASH complex subunit 3)
- PPFIBP2 (PPFIB scaffold protein 2)
- ARHGAP28 (Rho GTPase activating protein 28)
- PPIA (peptidylprolyl isomerase A)
- HTR3A (5-hydroxytryptamine receptor 3A)
- MMP2 (matrix metallopeptidase 2)

Down-regulated or lower (144):
CLCN7, ATP2B2, ARFGEF1, CASP2, UBE2J1, NPC1, TPD52L2, NALF2, ARF4, IFNA2, GSTZ1, CCDC106, TEAD3, BACE2, ATG9A, CALCOCO1, CALM1, FAM184A, C2, EPS8, FMO2, RFC2, ADM, CRLF2, RBM15B,
RBM6, JADE2, ADSL, TOMM70, CTNNA1, CD209, BFAR, PCK2, C6orf47, ETNPPL, PMP22, ATXN7L1, HNRNPH2, NTRK2, WNT7A, ABCF3, AK2, ST3GAL6, SOX11, CREB3L1, RHOV, XPNPEP2, CAMK2B, CHRNG, FAM13A,
AOX1, HDC, AGPAT1, CASP3, CERS4, LAMA3, ALOX5AP, ABHD2, CCHCR1, CCDC25, LSR, GAPDH, PSME2, DUSP4, ADAMTS9, IL1B, GH1, GATA3, CDK2, CORO1A, ABCC6, CLN5, CCDC81, NPRL2, NFE2L2,
EDA, ACTG1, ASGR2, AGL, HLTF, ZMIZ1, TMEM258, EXTL1, CSTF1, MNAT1, ATP6V0A2, RARB, HADHB, MRPS2, ATP6V0E1, ASIC2, FBXW10B, SLC25A16, AMIGO2, ADSS2, CCR3, NR2F6, TXNDC9, ARID4B, MAPKBP1,
BMP7, CCL5, CACNB1, FPR2, ADRB3, MAPKAPK5, APOE, GPX3, ATP6V0C, EDA2R, PLA2G4A, ADCY9, EPHB3, NPBWR2, INPP1, FBLN5, HLF, ZNF586, TIMM17B, ADRB2, HMBS, HS2ST1, HGFAC, HIKESHI, EIF1,
IGF2BP2, ELAVL4, PIN1, CCL18, GP2, RSRP1, DLG3, ARL3, B4GALT1, CTNND1, ASPN, APOOL, WSB2, LINC00588, CD163, EHMT1, RAI14, KPLCE, COPS8
